# Phosphorylation Stabilization Aurora Leukemogenesis GSE140739 1

Organism: Mus musculus
Source: Enrichr library RNAseq Automatic GEO Signatures Mouse
Set type: genes differentially expressed between conditions of a GEO RNA-seq study

Up-regulated or higher (250):
Tbc1d5, Wsb1, Chd3, Msi2, Scd3, Slc44a1, Insig1, Stau2, Tbck, Hectd3, Kmt2a, Gm37784, Edem1, Dock11, Fbxo11, Phf21a, Mal, Adam10, Mid1ip1, Tfdp2, Chac1, Ckap5, Ndfip2, Sp3, Crebl2,
Zcchc8, Fyn, Mybl1, Brd2, Aspm, Slc38a2, Mbnl2, Stradb, Dcaf6, Eno3, Zfp36l1, Bcor, Myo18b, Slc18a2, Msl2, Kdm3a, Dpysl2, Kdm6a, Igfbp2, Slc7a11, Sycp2, Thra, Klf13, Pik3c2b, Ctdsp1,
Prelid3b, Add3, GM20721, Pck2, Smc4, Ciao2a, N4bp2l2, Mars1, Srebf1, Sec31b, R3hdm2, Ddit4, H1f10, Usp9x, Patl1, Arglu1, Acaca, Atxn2l, Ppil3, Rb1cc1, Fads2, Ccng2, Tsc22d1, mt-Nd6, Dyrk1a,
Baz2b, Pnisr, Rag1, Elf2, Cep57, Fam193b, Nek9, Egr1, Cftr, Ttc7, Prkca, Rab37, Ccdc18, Dcaf7, Mapk8, Dpyd, Ogt, Clic4, Eif2s2, Dscaml1, Cbx5, Shmt2, Rims3, Ndst2, Gars1,
Irf2bp2, Zmym2, Ankrd28, Gm15773, Arpp21, Rab39b, Tcf12, Pdcd4, Tfec, Itga1, Cit, Gtf2a1, Rdh10, Phf12, Optn, Aars1, Cul4b, Ccdc88a, Asic1, Kif21b, Marchf6, Zfp36l2, Srsf5, Lztfl1, Gab2,
Dhrs4, Dennd10, Cdk6, Zbtb18, Smchd1, Sat1, Nrep, Tpr, Vegfa, Tnrc6b, Adgrl1, Leng8, Cep128, Slc4a4, Utrn, Ctdsp2, Gm5320, Ankfn1, Rora, Gigyf1, Stk17b, Atf4, Slc6a9, Erbin, Trgc3,
Anxa1, Ddx5, Chd2, Setd5, Srpk2, Ssbp2, Ptpn4, Obscn, Glul, Plcl2, Atf3, Xpot, BC005537, Tars1, Ptp4a2, N4bp2l1, Nr2c2, Crebzf, Bnip3l-ps, E2f5, Psip1, Baz2a, Ube2q2, Sesn2, Asns,
Mbd5, Fads1, Klf6, Atxn7, Klhl24, Xpo1, Adgrb2, Nek1, Zc3h6, Ets1, Flot2, Adamts10, Prkce, Rab14, Nrn1, Pabpc1, Nr3c1, Ripor2, Ddx17, Jakmip2, Dhfr, Tspoap1, Syt1, Itk, Rnf19a,
Cnot6l, Huwe1, Cars1, Edem3, Dpp4, Ptprc, Prkacb, Aurkb, Ric1, Brwd3, Pan2, Rfx7, Arid2, Ccnl1, Psat1, Dnah1, Txnip, Ift80, Cebpb, Vamp2, Syngap1, Msh5, Ranbp2, Copa, Vldlr,
Mapre2, Ezh2, Pycr1, Notch3, Slit1, Nktr, Pole, Mtch1, Ikzf2, Appbp2, Arhgef9, Hnrnpul1, Luc7l3, Gnao1, Cdk5rap3, Tcf7, Eml6, Gm13337, Rap1b, Pde7a, Atm, Fgr, Arhgap33, Kat2b, Cbs

Down-regulated or lower (250):
Acot7, Adissp, Aebp1, Ahsa1, Aip, Araf, Arhgdia, Arl1, Arpc4, Atad3a, Atp11b, Atp6v0e, Bax, BC021614, Bcap31, Brix1, Brms1, Calr, Canx, Ccdc6, Cct2, Cct3, Cct3-ps1, Cct4, Cct7,
Cdc37, Cdk8, Chordc1, Clic1, Clptm1l, Cltc, Cluh, Cnot7, Dach1, Dbn1, Ddx21, Ddx27, Ddx41, Dek, Dhcr24, Dhx30, Dhx33, Dhx9, Diaph1, Dkc1, Dnaja1, Dnajb1, Dnajb11, Dnajc8, Dnmt3a,
Dpp3, E2f4, Ebna1bp2, Eftud2, Eif3b, Eif3c, Eif3g, Eif3i, Eif4a1, Eif4g1, Eif4g2, Farsa, Fasn, Fkbp4, Flna, Fmnl1, Foxk2, Fth1, Ftl1-ps2, Ftl2-ps, Ftsj3, Gata3, Gm11875, Gm12390, Gm13835,
Gm14373, Gm14776, Gm14935, Gm15590, Gm15604, Gm15937, Gm17060, Gm20589, Gm21399, Gm37348, Gm42464, Gm4332, Gm5391, Gm5511, Gm5513, Gm6136, Gm7278, Gm7816, Gm8458, Gm9436, Gnai2, Gnl2, Gpx1, Grina, Grk6,
Gstp-ps, Gsr, Hmgcr, Hnrnpm, Hsp90aa1, Hsp90ab1, Hsp90b1, Hspa1b, Hspa4, Hspa5, Hspa8, Hspd1, Hsph1, Hyou1, Iws1, Jade2, Jmjd6, Kdm2b, Khsrp, Laptm4a, Larp4, Limd2, Lman2, Lrrc59, Lsm12,
Lyar, Manf, Map4k4, Mapk6, Marcksl1, Mbnl1, Mcrs1, Mettl13, Mlec, Mllt1, Mpdu1, Mrpl58, Mtdh, Mtpn, Mybbp1a, Naa15, Nat10, Nmt1, Noc2l, Myc, Nol6, Nol7, Nop14, Nop16, Notch1,
Nploc4, Npm1, Nptn, Nsfl1c, Nucleolin, Nudc, Nus1, Oaz1, Pa2g4, Pdia3, Pdia4, Pfdn2, Phlda3, Pigu, Plagl2, Plk1, Ppib, Ppif, Ppp2cb, Prelid1, Prkar2b, Prkd2, Prmt1, Prmt5, Psma5,
Psma6, Psma7, Psmc1, Psmc3, Psmc4, Psmc5, Psmd1, Psmd3, Ptbp1, Rab5if, Rangap1, Rap1gap, Rb1, Rbm12, Rbm42, Rcc2, Rhof, Riok1, RP23-41B18.5, RP24-502D8.3, Rrp12, Rrp9, Ruvbl2, Scamp3, Sec61a1,
Septin7, Serbp1, Set, Sf3a1, Sf3b2, Sf3b5, Slc16a1, Slc27a4, Slc4a7, Smarca4, Sox4, Srm, Srp68, Srp72, St13, Stard7, Stat5a, Stip1, Stt3a, Stt3b, Tcp1, Tfrc, Timm50, Tmed5, Tomm40,
Top1, Trim28, Trmt6, Ttll12, Txnrd1, U2af2, Ubap2l, Ube2d3, Ube2l3, Ube2n, Ube2o, Ube2s, Uck2, Unc13d, Usb1, Utp4, Utp6, Vars1, Vasp, Vcp-rs, Vdac3, Wdr43, Wrnip1, Ywhag, Zc3h7b

Study: GSE140739
